Digitoxin_HepG2/C3A
Homo sapiens, Harmonizome dataset Tahoe Therapeutics Tahoe 100M Perturbation Atlas

Digitoxin perturbation in HepG2/C3A cell line (Tahoe Therapeutics)

Set type: drug perturbation
Association: gene-drug perturbation associations by differential expression of gene following drug perturbation
Measurement: gene expression by RNA-seq

Increased expression (100):
AKAP12, ITGA2, SAMD4A, SLC38A2, EHBP1, FNDC3B, ENO1, DCBLD2, ASPH, FRMD5, MAML2, FAT1, ATXN1, GMDS, SPTBN1, DSPP, UBC, NPAS2, SVIL, HSP90AB1, DST, FLNB, FN1, TBC1D8, MBNL2,
UACA, EEF2, SERPINA3, AFDN, VMP1, FAM135A, GBE1, SMAD3, TRIO, DOCK5, BCL2L1, OSBPL10, ELL2, ITCH, SPATS2L, APLP2, FMNL2, SRGAP1, AHR, GPC6, ATP1B1, RPS27A, CTNNA1, TPM4, LRMDA,
PARD3, PCBP2, ITGB1, ITGAV, SESTD1, HSPA1A, PRAG1, HIVEP2, MCL1, UBASH3B, ARHGAP9, RALGAPA2, MAGI2, HS2ST1, ACSL5, RASGRF2, MBNL1, ROBO1, SORL1, JAG1, DLC1, FAM107B, MYH9, TCF7L2, PLOD2,
LPP, ARHGAP21, RERE, STK39, C3, KYNU, MAN1A1, UBR4, SLC2A3, ADAM9, KIZ, RNASET2, OSMR, PTTG1IP, FNDC3A, EEPD1, PTPRN2, ZMYND8, PKM, ATP1A4, RAB3B, TBC1D22A, ABAT, ZBTB20, PDLIM5

Decreased expression (100):
- SERPINA1 (serpin family A member 1)
- FBF1 (Fas binding factor 1)
- TPT1 (tumor protein, translationally-controlled 1)
- GAPDH (glyceraldehyde-3-phosphate dehydrogenase)
- IGF2 (insulin like growth factor 2)
- MT2A (metallothionein 2A)
- TIMP1 (TIMP metallopeptidase inhibitor 1)
- RPL11 (ribosomal protein L11)
- APOA2 (apolipoprotein A2)
- DDIT4 (DNA damage inducible transcript 4)
- APOB (apolipoprotein B)
- IGFBP1 (insulin like growth factor binding protein 1)
- FTL (ferritin light chain)
- RPLP0 (ribosomal protein lateral stalk subunit P0)
- AHSG (alpha 2-HS glycoprotein)
- RPL35A (ribosomal protein L35a)
- RPS6 (ribosomal protein S6)
- RPS8 (ribosomal protein S8)
- GDF15 (growth differentiation factor 15)
- IER3 (immediate early response 3)
- RPL34 (ribosomal protein L34)
- SERPINE1 (serpin family E member 1)
- RPS24 (ribosomal protein S24)
- RPL12 (ribosomal protein L12)
- APOA1 (apolipoprotein A1)
- A2M (alpha-2-macroglobulin)
- RPLP1 (ribosomal protein lateral stalk subunit P1)
- BHLHE40 (basic helix-loop-helix family member e40)
- TNFSF14 (TNF superfamily member 14)
- RRBP1 (ribosome binding protein 1)
- GNAS (GNAS complex locus)
- SCD (stearoyl-CoA desaturase)
- LRRTM4 (leucine rich repeat transmembrane neuronal 4)
- GPC3 (glypican 3)
- EIF1 (eukaryotic translation initiation factor 1)
- ADM (adrenomedullin)
- AMBP (alpha-1-microglobulin/bikunin precursor)
- ARF1 (ARF GTPase 1)
- APOH (apolipoprotein H)
- RPS19 (ribosomal protein S19)
- RYBP (RING1 and YY1 binding protein)
- SELENOP (selenoprotein P)
- IRF2BP2 (interferon regulatory factor 2 binding protein 2)
- FABP1 (fatty acid binding protein 1)
- RACK1 (receptor for activated C kinase 1)
- PNRC1 (proline rich nuclear receptor coactivator 1)
- RPS21 (ribosomal protein S21)
- ACSL4 (acyl-CoA synthetase long chain family member 4)
- RPS2 (ribosomal protein S2)
- RPS16 (ribosomal protein S16)
- RPS20 (ribosomal protein S20)
- KLF6 (KLF transcription factor 6)
- NIPBL (NIPBL cohesin loading factor)
- RPL27A (ribosomal protein L27a)
- RPL28 (ribosomal protein L28)
- KDM5B (lysine demethylase 5B)
- AGXT (alanine--glyoxylate aminotransferase)
- DHRS2 (dehydrogenase/reductase 2)
- RPL13A (ribosomal protein L13a)
- ESF1 (ESF1 nucleolar pre-rRNA processing protein)
- RPS25 (ribosomal protein S25)
- PHF21A (PHD finger protein 21A)
- RPL8 (ribosomal protein L8)
- TRIM26 (tripartite motif containing 26)
- TXNIP (thioredoxin interacting protein)
- HSPA5 (heat shock protein family A (Hsp70) member 5)
- PLA2G2A (phospholipase A2 group IIA)
- AGPAT5 (1-acylglycerol-3-phosphate O-acyltransferase 5)
- RPS23 (ribosomal protein S23)
- B2M (beta-2-microglobulin)
- RPL19 (ribosomal protein L19)
- APOC1 (apolipoprotein C1)
- RPL32 (ribosomal protein L32)
- RPL7 (ribosomal protein L7)
- MIMS1 (mitochondrial inner membrane structural 1)
- RPL38 (ribosomal protein L38)
- MAP1LC3B (microtubule associated protein 1 light chain 3 beta)
- TFRC (transferrin receptor)
- MARCKS (myristoylated alanine rich protein kinase C substrate)
- STAU1 (staufen double-stranded RNA binding protein 1)
- LOC102724023 (glutamine amidotransferase class 1 domain containing 3B)
- FOSB (FosB proto-oncogene, AP-1 transcription factor subunit)
- RPL31 (ribosomal protein L31)
- DUSP12 (dual specificity phosphatase 12)
- FTH1 (ferritin heavy chain 1)
- DAAM1 (dishevelled associated activator of morphogenesis 1)
- ZFR (zinc finger RNA binding protein)
- BTG1 (BTG anti-proliferation factor 1)
- FGG (fibrinogen gamma chain)
- RBP4 (retinol binding protein 4)
- TNRC6B (trinucleotide repeat containing adaptor 6B)
- ID2 (inhibitor of DNA binding 2)
- PHF3 (PHD finger protein 3)
- ERO1A (endoplasmic reticulum oxidoreductase 1 alpha)
- SDC4 (syndecan 4)
- RPL37 (ribosomal protein L37)
- SBF2 (SET binding factor 2)
- WDR45B (WD repeat domain 45B)
- ISG15 (ISG15 ubiquitin like modifier)
- RPL30 (ribosomal protein L30)
